BRD-K76401790_JNK-IN-5A_HA1E_24_h_3.33_um
Homo sapiens, Harmonizome dataset LINCS L1000 CMAP Signatures of Differentially Expressed Genes for Small Molecules

Set type: small molecule perturbation
Association: gene-small molecule associations by differential expression of gene following small molecule perturbation
Measurement: gene expression by L1000 assay

Increased expression (52):
LRRFIP1, POU2AF1, PECR, PF4, EMP1, IGKV1-5, WASF3, FOLR1, STX1A, RGS4, ASAP2, H2BC12, IGLV3-19, CDC42BPA, IGL, H2BC12L, GAS2L1, CCNA1, H2AC6, CHGA, FCMR, IGHD, IL13RA2, IGKV4-1, NELL2,
NFKBIB, TM4SF1, TSC22D1, RAC2, H2BC4, PPBP, NRGN, RBP4, GUSBP11, XIST, IGKC, BCAT1, SLC2A3, PDLIM1, IGLV2-23, IGKV3-20, F2RL1, TPSB2, CD55, 1060P11.3, JCHAIN, IGHM, IGLJ3, H3C10, RTN1,
SCG2, ALDH5A1

Decreased expression (49):
ACKR3, ADAMTS5, B4GALT5, BBOX1, BTG1, CALR, CAPN6, CD24, CDK1, CEACAM5, CEACAM6, CELF2, COL3A1, CXCL6, DARS1, DDX3Y, HBB, HOXA10, IGFBP3, KRT13, KRT7, LTF, MGP, MYCN, OLFML3,
PDE4B, PDZK1IP1, PGAM1, PGM1, PIK3R1, PLPP3, PROM1, RPS4Y1, S100A8, S100A9, SCUBE2, SRGN, SRSF7, TACSTD2, TFF1, TFF3, TMEM45A, TMEM97, TOP2A, TPM1, UBE2A, WEE1, WFDC2, ZCCHC24
